Organism: Homo sapiens
Source: Harmonizome dataset Tahoe Therapeutics Tahoe 100M Perturbation Atlas
Set type: drug perturbation
Association: gene-drug perturbation associations by differential expression of gene following drug perturbation
Measurement: gene expression by RNA-seq

Increased expression (100):
- AKAP12 (A-kinase anchoring protein 12)
- SCD (stearoyl-CoA desaturase)
- EEF2 (eukaryotic translation elongation factor 2)
- YBX3 (Y-box binding protein 3)
- HMGCS1 (3-hydroxy-3-methylglutaryl-CoA synthase 1)
- GRAMD1B (GRAM domain containing 1B)
- POLR2A (RNA polymerase II subunit A)
- GBE1 (1,4-alpha-glucan branching enzyme 1)
- TPM3 (tropomyosin 3)
- MCL1 (MCL1 apoptosis regulator, BCL2 family member)
- ADIPOR2 (adiponectin receptor 2)
- KPNA4 (karyopherin subunit alpha 4)
- CCNL1 (cyclin L1)
- SLC2A3 (solute carrier family 2 member 3)
- FTH1 (ferritin heavy chain 1)
- RAB7A (RAB7A, member RAS oncogene family)
- HIVEP2 (HIVEP zinc finger 2)
- ACTN1 (actinin alpha 1)
- LPIN1 (lipin 1)
- TMEM41B (transmembrane protein 41B)
- HOMER1 (homer scaffold protein 1)
- DDX39B (DExD-box helicase 39B)
- COPA (coat protein complex I subunit alpha)
- MYH9 (myosin heavy chain 9)
- BRD2 (bromodomain containing 2)
- CSNK1A1 (casein kinase 1 alpha 1)
- RTN4 (reticulon 4)
- RPL3 (ribosomal protein L3)
- NR4A3 (nuclear receptor subfamily 4 group A member 3)
- GFPT1 (glutamine--fructose-6-phosphate transaminase 1)
- FLNA (filamin A)
- HOOK2 (hook microtubule tethering protein 2)
- PRRC2A (proline rich coiled-coil 2A)
- FDPS (farnesyl diphosphate synthase)
- RPL7A (ribosomal protein L7a)
- MDGA2 (MAM domain containing glycosylphosphatidylinositol anchor 2)
- YWHAZ (tyrosine 3-monooxygenase/tryptophan 5-monooxygenase activation protein zeta)
- SRRM2 (serine/arginine repetitive matrix 2)
- NFAT5 (nuclear factor of activated T cells 5)
- SF3A1 (splicing factor 3a subunit 1)
- SFPQ (splicing factor proline and glutamine rich)
- JUN (Jun proto-oncogene, AP-1 transcription factor subunit)
- ACTG1 (actin gamma 1)
- CAPRIN2 (caprin family member 2)
- DOCK5 (dedicator of cytokinesis 5)
- ELL2 (elongation factor for RNA polymerase II 2)
- OGT (O-linked N-acetylglucosamine (GlcNAc) transferase)
- PPP1R15A (protein phosphatase 1 regulatory subunit 15A)
- HSPA9 (heat shock protein family A (Hsp70) member 9)
- NR4A1 (nuclear receptor subfamily 4 group A member 1)
- HSPA8 (heat shock protein family A (Hsp70) member 8)
- SREBF2 (sterol regulatory element binding transcription factor 2)
- KDM6B (lysine demethylase 6B)
- MEF2D (myocyte enhancer factor 2D)
- KRT18 (keratin 18)
- INTS1 (integrator complex subunit 1)
- EIF4B (eukaryotic translation initiation factor 4B)
- SUPT6H (SPT6 homolog, histone chaperone and transcription elongation factor)
- ARPC2 (actin related protein 2/3 complex subunit 2)
- MAGEA4 (MAGE family member A4)
- APLP2 (amyloid beta precursor like protein 2)
- PLEC (plectin)
- TPM2 (tropomyosin 2)
- HLA-B (major histocompatibility complex, class I, B)
- ATP11A (ATPase phospholipid transporting 11A)
- TXNRD1 (thioredoxin reductase 1)
- IGF2 (insulin like growth factor 2)
- NR4A2 (nuclear receptor subfamily 4 group A member 2)
- SNX9 (sorting nexin 9)
- INTS3 (integrator complex subunit 3)
- CALR (calreticulin)
- CTTN (cortactin)
- MSN (moesin)
- UBAP2L (ubiquitin associated protein 2 like)
- RPN1 (ribophorin I)
- GSK3B (glycogen synthase kinase 3 beta)
- PER1 (period circadian regulator 1)
- SNAP25 (synaptosome associated protein 25)
- ADAM17 (ADAM metallopeptidase domain 17)
- KIF1A (kinesin family member 1A)
- TIPARP (TCDD inducible poly(ADP-ribose) polymerase)
- OSMR (oncostatin M receptor)
- NOTCH2 (notch receptor 2)
- CCDC200 (coiled-coil domain containing 200)
- UBR4 (ubiquitin protein ligase E3 component n-recognin 4)
- NFE2L1 (NFE2 like bZIP transcription factor 1)
- NPC1 (NPC intracellular cholesterol transporter 1)
- EGR1 (early growth response 1)
- CSNK1D (casein kinase 1 delta)
- EEF1A1 (eukaryotic translation elongation factor 1 alpha 1)
- USP36 (ubiquitin specific peptidase 36)
- KMT2D (lysine methyltransferase 2D)
- PTPRF (protein tyrosine phosphatase receptor type F)
- DCTN1 (dynactin subunit 1)
- P4HA1 (prolyl 4-hydroxylase subunit alpha 1)
- DNAJC5 (DnaJ heat shock protein family (Hsp40) member C5)
- SHB (SH2 domain containing adaptor protein B)
- FOS (Fos proto-oncogene, AP-1 transcription factor subunit)
- HERC4 (HECT and RLD domain containing E3 ubiquitin protein ligase 4)
- MT2A (metallothionein 2A)

Decreased expression (100):
- RAD51B (RAD51 paralog B)
- IMMP2L (inner mitochondrial membrane peptidase subunit 2)
- TAS2R14 (taste 2 receptor member 14)
- HSPA5 (heat shock protein family A (Hsp70) member 5)
- GAPDH (glyceraldehyde-3-phosphate dehydrogenase)
- ITPR2 (inositol 1,4,5-trisphosphate receptor type 2)
- EXOC4 (exocyst complex component 4)
- MTHFD1L (methylenetetrahydrofolate dehydrogenase (NADP+ dependent) 1 like)
- PDE4D (phosphodiesterase 4D)
- LRPPRC (leucine rich pentatricopeptide repeat containing)
- RIMS2 (regulating synaptic membrane exocytosis 2)
- ZCCHC7 (zinc finger CCHC-type containing 7)
- TFPI2 (tissue factor pathway inhibitor 2)
- USP34 (ubiquitin specific peptidase 34)
- RYR3 (ryanodine receptor 3)
- PDE10A (phosphodiesterase 10A)
- NCOA7 (nuclear receptor coactivator 7)
- EHBP1 (EH domain binding protein 1)
- EML4 (EMAP like 4)
- THSD4 (thrombospondin type 1 domain containing 4)
- KCNQ5 (potassium voltage-gated channel subfamily Q member 5)
- HMGA2 (high mobility group AT-hook 2)
- PABPC1 (poly(A) binding protein cytoplasmic 1)
- HSP90B1 (heat shock protein 90 beta family member 1)
- PRH1 (proline rich protein HaeIII subfamily 1)
- BBX (BBX high mobility group box domain containing)
- FAF1 (Fas associated factor 1)
- PRKDC (protein kinase, DNA-activated, catalytic subunit)
- TANC2 (tetratricopeptide repeat, ankyrin repeat and coiled-coil containing 2)
- ASAP1 (ArfGAP with SH3 domain, ankyrin repeat and PH domain 1)
- SBF2 (SET binding factor 2)
- FNDC3B (fibronectin type III domain containing 3B)
- PHIP (PHIP subunit of CUL4-Ring ligase complex)
- NAP1L1 (nucleosome assembly protein 1 like 1)
- EFNA5 (ephrin A5)
- PTMA (prothymosin alpha)
- NF1 (neurofibromin 1)
- ZBTB20 (zinc finger and BTB domain containing 20)
- ADGRG6 (adhesion G protein-coupled receptor G6)
- SMCHD1 (structural maintenance of chromosomes flexible hinge domain containing 1)
- CCND2 (cyclin D2)
- VIM (vimentin)
- PARP14 (poly(ADP-ribose) polymerase family member 14)
- ASH1L (ASH1 like histone lysine methyltransferase)
- VCL (vinculin)
- PNPT1 (polyribonucleotide nucleotidyltransferase 1)
- TRMT11 (tRNA methyltransferase 11)
- SMYD3 (SET and MYND domain containing 3)
- MKLN1 (muskelin 1)
- DENND5B (DENN domain containing 5B)
- CALM2 (calmodulin 2)
- TBC1D5 (TBC1 domain family member 5)
- CCDC91 (coiled-coil domain containing 91)
- DIAPH3 (diaphanous related formin 3)
- MBD5 (methyl-CpG binding domain protein 5)
- ZNF638 (zinc finger protein 638)
- NUCKS1 (nuclear casein kinase and cyclin dependent kinase substrate 1)
- STYK1 (STY kinase 1)
- TRIO (trio Rho guanine nucleotide exchange factor)
- AEBP2 (AE binding protein 2)
- TOP2A (DNA topoisomerase II alpha)
- KMT2A (lysine methyltransferase 2A)
- ATXN1 (ataxin 1)
- KIAA1328 (KIAA1328)
- SYNE2 (spectrin repeat containing nuclear envelope protein 2)
- E2F3 (E2F transcription factor 3)
- CUX1 (cut like homeobox 1)
- RPS21 (ribosomal protein S21)
- BABAM2 (BRISC and BRCA1 A complex member 2)
- CSE1L (chromosome segregation 1 like)
- ZNF292 (zinc finger protein 292)
- WWOX (WW domain containing oxidoreductase)
- RPLP0 (ribosomal protein lateral stalk subunit P0)
- NUP155 (nucleoporin 155)
- SPIDR (scaffold protein involved in DNA repair)
- TMSB10 (thymosin beta 10)
- DIAPH2 (diaphanous related formin 2)
- SSH2 (slingshot protein phosphatase 2)
- TLK1 (tousled like kinase 1)
- RFC3 (replication factor C subunit 3)
- AP3B1 (adaptor related protein complex 3 subunit beta 1)
- CACNA2D1 (calcium voltage-gated channel auxiliary subunit alpha2delta 1)
- HSP90AB1 (heat shock protein 90 alpha family class B member 1)
- BCAS3 (BCAS3 microtubule associated cell migration factor)
- SLC8A1 (solute carrier family 8 member A1)
- ARID2 (AT-rich interaction domain 2)
- ZNF207 (zinc finger protein 207)
- ROBO1 (roundabout guidance receptor 1)
- BIRC6 (baculoviral IAP repeat containing 6)
- FMN1 (formin 1)
- WDR70 (WD repeat domain 70)
- CENPF (centromere protein F)
- PHF20 (PHD finger protein 20)
- HDAC8 (histone deacetylase 8)
- AGAP1 (ArfGAP with GTPase domain, ankyrin repeat and PH domain 1)
- BICD1 (BICD cargo adaptor 1)
- PHLDB2 (pleckstrin homology like domain family B member 2)
- CCT4 (chaperonin containing TCP1 subunit 4)
- RPL12 (ribosomal protein L12)
- PRRC2C (proline rich coiled-coil 2C)

Gene set: Cepharanthine_NCI-H23
Cepharanthine perturbation in NCI-H23 cell line (Tahoe Therapeutics)
